Gene list: ULK3 knockdown 96h HA1E
Species: Homo sapiens
Database: Enrichr library L1000 Kinase and GPCR Perturbations
Set type: genes differentially expressed after knockdown, knockout, mutation or overexpression of the named gene
Resource: https://clue.io/

Up-regulated or higher (300):
ARHGDIG, TEX15, SYT12, CBLIF, SNAPC3, SNHG20, PPM1D, CAMK4, CYP19A1, ZC2HC1C, FOXA2, OR3A1, HTN3, HOXB8, INHBA, IFIT2, QKI, MCM4, STX7, NDUFAF5, RMND5A, DNAI2, HOXD12, CDKL1, DHX34,
ATXN3L, APOO, SPATA2, H3C10, IL1RAPL2, HAO1, GRPEL1, SMARCA4, RORB, MDM2, KNL1, ZCCHC4, RLF, ADAM29, TM4SF5, EXOC6B, CNOT8, SAA3P, CACNG1, MRPS18C, DNAI4, HP, CEACAM4, PIAS2, AGAP2,
TCEAL1, PRKG1, PSORS1C1, ZNF787, CTAGE1, OPRL1, EXTL1, EEA1, UBAP2, KCNE1, OTUD7B, FOS, FEM1B, SPINT3, AGPAT4, ZNF573, CCDC88C, BCO1, REV3L, GRSF1, IL13RA2, RAB35, BRD7, BCL10, KLHL12,
LOC100287590, OARD1, CYP2C8, HS3ST3B1, CNGA3, CGA, CDK5R1, MCTP1, C14ORF56, C11ORF48, AVPR1A, RRAS, GTPBP1, SPACA1, MMACHC, POLG, MUC7, KRT36, RAP2B, ZFR, POLR2A, CDK13, S1PR2, R3HCC1L, PCDH12,
RASAL2, ATXN3, TTLL1, CCT8L2, LRRC3, PACC1, COX15, OR2J2, POLA2, NR6A1, PPP1R3D, OR2J3, DDX21, PCSK6, MAP7, H2BC13, NTN3, EGR1, MYO7B, IFNA1, OR3A3, GRIA1, CCDC70, ZC3H14, KLF11,
CEP250, SPA17, WAPL, KLHL11, KCNA1, SLC25A14, GPR25, ADAM2, PITPNM3, EPO, ABL2, PPP5C, NUP153, MRPL41, RAPSN, ADAM15, GLRB, ZBTB6, PRKAG2, MSC, MAST2, KCNK13, FAM13C, UBE2D1, SLC25A42,
POLG2, TEX12, MLLT1, GRTP1, MYEF2, SLC7A4, MLNR, RREB1, PCNX1, PTPRB, YAP1, NPVF, GAGE1, POP7, LOC145678, PBLD, HTN1, POLR3D, GUF1, RXFP3, AP4E1, NAP1L2, CDHR2, GADD45GIP1, SYTL2,
HTR6, PTPN21, IL9R, TRIP11, MTMR8, PPP2R2B, AK4, MROH7, PTEN, CSTF2T, SMIM2, CEP152, STX16, RBM34, ZFP69B, MDH1, ZC2HC1A, EDC3, OFD1, SACK1E, GAPDH, MYL9, H2AC4, PRUNE2, CDH10,
DRC11, RADX, PDPR, PICALM, ITGB1, UPF2, MLLT10, CFAP46, ODF2, WARS1, FAM224A, ATP4B, LOC100130354, WDR25, IFNA2, LIG3, CBX8, LDHAL6B, KCNJ6, ATP9B, GABRB2, ZNF549, IRF5, NMBR, CDC6,
ZBTB25, ZNF780B, CEP97, FUT9, GPR88, DRD3, CHMP5, CDK17, SHH, KIF24, PHACTR2, NPPB, TMEM120B, GPR135, FAM215A, CREBZF, CTAGE11P, ACBD3, RAE1, CHST7, RBFA, FAM174B, SMAD5-AS1, COQ8B, SLC9A1,
NDUFA13, CCDC40, ZBTB7C, ZNF391, PPAN, TIAM2, COL3A1, FBXO22, GPR75, THAP9, TSR1, PPID, PDE1B, OR2F2, ATG2A, PPP6R1, PTPN1, VPS53, PCYT1B, ARL2BP, ACOT11, C3AR1, IKBKE, DHRS2, JUND,
KRTAP2-4, LMTK2, EGF, ZNF408, PLA2R1, LOC257152, ZBTB33, HOXA3, PRR34, WAC, GINS2, RPA4, GMNN, BCOR, MUC3A, ASMTL-AS1, UGGT1, CBARP, SOX2, LIN37, SSRP1, FNDC11, HS6ST1, POLH, RBM28

Down-regulated or lower (300):
CCR4, AQP2, PTOV1, MTOR, TRPV5, ANGPTL3, PHF24, ZWINT, TROAP, RANBP10, FASTK, TMSB15B, CD1C, KPNA1, RHCE, YIPF1, IFT57, ADAM30, NCLN, LORICRIN, TNFRSF13B, PKIG, NUBP2, ALOXE3, KIR3DS1,
RDH8, SPTA1, EPS8L1, DAO, ERMAP, SCNN1G, ELK3, PLAC4, HSPA12A, CPTP, CENPB, CTPS2, UQCC1, USP6NL, TERF2IP, RNF208, POGLUT1, ENOX2, RAB3GAP2, HECW1, EBI3, TMOD1, LRRC8B, DLX6, CDKN2B,
GRPR, ATG10, LOC100507009, REG1CP, EHMT1, AMBN, COMMD9, ZBTB40, DDX47, VAV3, ING4, DCLK2, GUCA1B, ZNF606, CYP24A1, RNF40, MFF, CUEDC2, EEF1G, MTNR1B, TRIM10, TXNRD1, ID2, AHCYL1, CEMIP2,
TRIM58, TUSC2, SEC24C, GFOD3P, IL3, UBXN1, PBXIP1, PRCP, ATP1A3, MRAS, SLC12A3, OR1D2, ZNF197, CRLF3, RPL27, CASR, MTMR3, BEND5, IL21, PLA2G3, ZSCAN32, IPO4, SEMA4G, MADCAM1, FKSG49,
PRDM5, GSTT4, LTC4S, TDRKH, GTPBP10, LBR, UNC45A, POLL, UROS, HARS1, ACAD10, SLCO1B1, EDAR, DNM1, BNC1, AMELY, IDUA, LTBP2, MYBL2, SLC9A7, TMCC2, GPR45, INPP4A, HCG9, SDC1,
DLGAP1, FEV, MRPL48, THOC7, GJB3, ZMPSTE24, BTF3P11, NDUFS4, KCNA4, SMARCD1, RRH, RPL7A, NOL6, ADM, WNT6, DNMT1, TCL6, MBD3, SLC22A6, APOL5, LMAN1L, GRIP2, CHRM5, C6orf120, KIF15,
CACTIN, SH3TC2, TNK1, ADIPOR1, TEDAR, ALDOAP2, WDR59, RASA2, RPS28, TTC21B, AIF1, OR12D2, FSTL4, HOXB3, ASB1, LOC157627, MSN, EFNA4, TLE2, TMEM238L, ATF5, CACNA2D3, ABCG4, LOC254896, ZKSCAN3,
POU6F1, MGAT3, SEPTIN8, MCC, PLEKHA5, HFE, TRHR, GPD1, PAIP1, MS4A5, TBKBP1, ADGRE3, SSX2IP, IL4, SEMA3B, FLT3LG, PPM1F, BAZ2B, SMARCB1, CPNE3, LINC01963, RPS4X, TUBG1, MTMR4, ZNF35,
FST, PSPN, HSPA1L, TBX6, KLF8, OTUD3, ZSCAN16, GSN-AS1, TRIM62, ACAP2, MALT1, CAPN2, LDHB, ARHGDIA, TSPAN32, BCORL1, OR2H1, ALG12, DBN1, AOC4P, MAP4K4, NRBP1, DNM2, WAS, NAA80,
B3GNT4, FZD4, RALGPS1, KLF1, CNGB3, C3orf36, TIMELESS, DUS2, SEMA6D, KLHL22, PGAP4, AMHR2, AGK, OR5I1, EMC3, LOC79999, MYL6B, IPO9, GRM4, B4GALT7, MYO9A, SMYD5, THAP3, USP5, CLIC4,
ONECUT1, LRRC49, SPTBN2, FLJ11710, OGG1, TMEM214, ALPG, TTC1, PFDN1, ANAPC13, EBF2, FXYD7, GDF5, RHO, ADAM20, CCDC92, LRRC1, DCAF8, UBAC1, FAM76A, KRT83, ESYT1, IQCB1, IFNA6, KIAA0485,
ODAD2, PHLDB1, HMHB1, OPRK1, LSS, EYA3, SDHAF3, GRIN2C, CST8, DRP2, SSX3, ELAC1, PSME3IP1, SYT2, CYP2C19, DMWD, SUPT20H, TEX13B, TGFBI, PLD2, QPCT, POLQ, EXOSC7, NPPA, ASAP3
